Gene set: methamphetamine 10836 mouse GSE30305 sample 2667
Species: Mus musculus
Database: Enrichr library Drug Perturbations from GEO
Study: GSE30305
Set type: genes differentially expressed after treatment with a drug or compound
Resource: http://www.ncbi.nlm.nih.gov/geo/

Up-regulated or higher (439):
Vbp1, Zfand6, Rnf115, Ndufb9, Pan3, mt-Nd4l, Pin4, Nsg1, Selenop, P4htm, Srp14, Zic1, S100b, Sertad4, Trrap, Arhgef26, Idi1, Slc17a1, Lrp1, Pisd-ps3, Tbc1d8, Ftl1, Nkx2-1, Inmt, Pdf,
Pcna, Rps12-ps24, Tspan2, Lpgat1, Bcas2, Vpreb1a, Rhox2d, Idh2, Slc10a4, Pgam1, Ist1, Evl, mt-Atp6, Tuba3b, Las1l, Rrp8, Idh3a, Slc6a3, Nampt, Higd1a, Meis2, Prpsap2, Arhgap33, Atp5f1e, St18,
Rpl18a, Nae1, Lhfpl5, Isg15, Arcn1, Tsc1, Dlk1, P2ry12, Gm5797, Slc71a2, Tspyl4, Phf20, Huwe1, Pmpcb, Rac2, Dynlt3, Gnl2, Cabp7, Trim37, Gpr83, Eid1, Zfp280c, Gorab, Apcdd1, Rasgrp2,
Pcdhb17, Tzmp1, Calm2, Top2b, Srp72, Skil, Eef1b2, Zfp948, Cox11, Dzank1, Asb11, Ido1, Fig4, Srgn, B4galt4, Ptpn5, Rasgef1a, Hnrnpdl, Wdr73, Zkscan3, Erbin, Glul, Kifbp, Trim35, Tstd2,
Rian, Pam, Osbpl11, Zfp687, Utp15, Mapre3, Actr8, Pmch, Dnajb4, Slc7a6os, Ubtd2, Psmd12, Nono, Kti12, Grk2, Olfm3, Gpm6b, Aifm1, H3f5, Gclc, Mettl23, Ttc33, Rassf8, Wbp4, Mrpl13,
Mxi1, 2300009A05Rik, Cyfip2, Marchf8, Btbd10, Ube2i, St13, Rraga, Podxl, Cct7, Ttbk2, Npc2, Ndrg4, Psmd6, Rgma, Atp5f1a, Skp1, Frmd4b, Atp5mk, Tanc1, Kctd3, Pom121, Gm4832, Nkiras1, Cdc42se2,
Ywhaz, Eeig2, R3hdm2, Fh1, Morf4l1b, Hnrnpd, Trappc6b, Cct5, Gabarapl2, Paics, Laptm4b, Tm7sf3, Gtf2e2, Ndufb5, Pcnp, Lmbr1, Jam3, Pla2g7, Rad21, Abcd3, Impa1, Kpnb1, Ndufb4, Igsf1, Tm9sf2,
Saa2, C1galt1c1, Hexb, Cox7b, Pls3, Cdc123, Sqor, Ndufaf5, Sox2, Ndufb2, Acta2, Samtor, Tmed2, Tmem106b, Aldh6a1, Magohb, Ctnnd2, Dyrk1a, Hadhb, Slc35d3, Eno1b, Eif4b, Pdcd5, Chic1, mt-Co2,
Eif4e, Tdg-ps2, Ecel1, Ptpra, Washc5, Tppp, Gatm, Lrrn2, Nop14, Lyset, Agt, Gramd4, Rps3a1, Ntrk3, Eif4g2, Hsf2, Foxg1, Klhl2, Rab34, Sarnp, Bex1, Necab1, Efnb2, Rem2, Ghitm,
Tuba1a, Ndn, Rbp4, Cacybp, Spon1, Ppp1cc, Tsr3, Gm2897, Tmeff1, Hcrt, 2900060B14Rik, Ddx50, Slc39a10, Trim68, Snapc1, Ints8, Arnt2, Ptprb, Slc25a4, Polr2g, Tspan3, Fam177a, Sorbs1, Snx5, Nap1l5,
Sprr2a1, Myl9, Bst2, Trarg1, Vhl, Sparcl1, Spink8, Mrpl39, Fabp6, Sugt1, Lin7c, Cpeb2, Selenok, Agpat3, Ptges3, Otud6b, Tjp1, Vps26b, Mrps15, Lzts1, Erp44, Sh3rf2, Noct, Sptssa, Txndc12,
Tbc1d19, Hectd1, Rsu1, Adrb1, Nol7, Tomm70a, Lrrc4c, Ndufa5, Txnrd1, Kcne2, Jak1, Me1, Gm14270, Nudt3, Bkgd, Hmgn2, Picalm, Ppm1k, Tmed10-ps, Pgrmc1, Rpl22l1, Kctd12, Zfp322a, Trmt6, Zcchc12,
Mctp1, Tm9sf3, Drd2, Crybg3, Sulf2, Coch, Slc30a4, Lpar1, Isl1, Dld, Golm2, Fam133b, Gm5069, Nap1l3, Stk32b, Galnt14, Jcad, C1ql2, Hprt1, Samd8, Mccc1, Gpr88, Arpc2, Cycs, Bcap31,
Tcn2, Oip5os1, Pik3r4, Pdyn, Eif3c, Spock3, Cript, Micu3, Psmd14, Kcna5, Rack1, Septin7, Actb, Ptpn1, Slc12a5, Psmc2, Setx, Pwp1, Nr1d2, Sdhd, Penk, Itih3, Slc23a2, Slc10a4-ps, Psd3,
Ctss, Cav1, Ifi27l2a, Ubac1, Isca1, Dio2, Cryzl1, Hsp90aa1, Atrnl1, Scfd1, Trim59, Plekha3, Fam13a, Sec11c, Treml2, Prmt8, Coq2, Ccng2, Neat1, Cfap20, Gkap1, Phf12, Shb, Clta, Ntrk2,
Slc3a2, Nlgn1, Tmem184c, Cfap141, Acadsb, Eapp, 2310010J17Rik, Pcmtd2, Ankrd17, Birc2, Ube2j1, Dcaf11, Ywhae, Fam161b, Kcna4, Arfgef2, Rwdd4a, Arf4, Map2k1, Bag5, Emc7, Lrrc10b, Snx1, Snx3, Ddt,
Ttc9, Smarca5, Sparc, Tex2, Phyhipl, Dnajb9, Jmjd1c, Evpl, Paip2, Smu1, Stmn1, Alcam, Spcs2, Rer1, Sfr1, Hspe1, Tmem203, Amd2, Zbtb8os, Kpna3, Bmyc, Gopc, Mro, Ddx3x, Hnrnpa2b1,
Vps4b, Gpd2, Adam9, Chmp5, 0610009L18Rik, Hspa5, Inpp5j, Klhl13, Nfu1, Myh14, Pafah1b1, Vapa, Vat1l, Rbm14

Down-regulated or lower (161):
Erdr1x, Sowahb, Kash5, Rprm, Pamr1, Cpne9, Slc17a7, Scgn, Homer2, Igfbp6, Plekha2, Cck, Cga, Slc26a4, Chst8, Col24a1, Fos, Lingo1, Ext1, Prss12, Galnt9, Tcap, Akr1c18, Ccdc3, Myl4,
Olfm1, Adamts19, Slc4a1, Ppm1e, D930007N19Rik, Mtfp1, Bok, Trh, LOC100041504, Avp, Neurod2, Wnt10a, Stx1a, Arc, Tmem178, Aqp1, Mlip, Alox12b, Epop, Hs3st2, Cnih3, Frmd7, Tshz3, Bbln, Pak1,
Ntn5, Kcnc4, Foxa1, Septin9, Cbln1, 6430571L13Rik, Hspb3, Tnnc1, Bhlhe22, Doc2g, Pcbp3, Slc30a3, Sp8, Hapln4, Gh, Rab3d, Basp1, Tbr1, Rasl10a, Cacng5, Slc6a7, Nwd2, Rasl11b, Prss35, Rnf182,
Islr2, S100a5, St8sia5, Prl, Egr2, Dusp7, Klf2, Tuba8, Vxn, Cort, Sp7, Calb2, Ccl21a, Tnnt1, Ipcef1, Dlx2, Sidt1, Crhbp, Stac2, 9130024F11Rik, Cpne6, Catsperz, Gpr68, Ntng1, C330006P03Rik,
H2-Eb1, Rspo3, Nptx1, CCL21C, Nr4a2, Junb, Cckbr, 9330159N05Rik, Klhl40, Frzb, Tspan17, Chrd, Jdp2, Ly6g6e, Adcyap1, Fam81a, Rep15, Cdhr1, Dkkl1, Nmbr, Adamtsl2, Igfbp2, Nrip3, Sik2, Gng4,
Mpped1, Plin4, Ccn4, Cpne4, Igsf21, Medag, Nppa, Ms4a15, Stard8, Lgr5, Maf, Omp, Otop2, Nrn1, Slc17a6, Gucy2g, Mas1, Necab3, Arhgap15, Cadps2, Th, Hkdc1, Pramel39-ps, Arhgef25, Wfdc2,
Rasal1, Rapgefl1, Ncald, Serpini1, Mapk11, Hs3st3a1, Fezf2, Vip, Prkar1b-rs, Ttc9b, Tmem200a
